Gene list: LJP006 HME1 24H-canertinib-10
Species: Homo sapiens
Database: Enrichr library LINCS L1000 Chem Pert
Set type: genes differentially expressed after treatment with a drug or compound
Resource: https://clue.io/

Up-regulated or higher (114):
ABHD4 ACKR3 ADA2 ALDOC ATF3 BIN2 BLNK CADM1 CD300A CD4 CEBPA CITED2 CLEC7A CLIP3 CLU COL2A1 CRABP1 CTH CYB561 CYP2E1 DENND2D DLX2 DNAJB1 DPEP2 DUSP2
EPHB2 FCGR2B FGL2 FOS FOSB FOXO4 FZD5 GABARAPL1 GADD45B GC GCH1 GPNMB GRN HES1 HMOX1 HRG HSPA1A HSPA2 HSPA6 HSPB8 ID1 ID2 ID3 IGKC IGKV1-5
IKBKE IL15 IL17RB IL20RA IRF1 ITGA8 KDM3A KLF4 KLHL21 KLHL24 KRT18 LGMN MAP3K8 MEF2C MICB MLLT11 MXI1 NGRN NR4A2 NUPR1 P4HTM PDCD4 PERP PLBD1 PPFIBP2
PTCH1 PTN QPRT RAD9A RGS2 RIOK3 RNASET2 RRAGD RSAD2 SAT1 SCG5 SEL1L3 SFRP4 SLC1A4 SLC35A3 SLC36A1 SQLE SQSTM1 SST STAT1 STK38L SULT1A1 TLR4 TMEM45A TMT1A
TNFSF10 TPD52 TPP1 TRAF4 TSPAN7 TUFT1 UBA7 UCP2 VAMP1 VNN1 WT1 XK ZNF331 ZNF91

Down-regulated or lower (89):
- TGFBR2 (transforming growth factor beta receptor 2)
- ACTN1 (actinin alpha 1)
- ARHGAP29 (Rho GTPase activating protein 29)
- IFI16 (interferon gamma inducible protein 16)
- SUV39H1 (SUV39H1 histone lysine methyltransferase)
- SLC16A3 (solute carrier family 16 member 3)
- RHOA (ras homolog family member A)
- ELAVL1 (ELAV like RNA binding protein 1)
- F3 (coagulation factor III, tissue factor)
- PXDN (peroxidasin)
- MRPS16 (mitochondrial ribosomal protein S16)
- HMGA2 (high mobility group AT-hook 2)
- G0S2 (G0/G1 switch 2)
- SEPTIN11 (septin 11)
- LTF (lactotransferrin)
- PRMT1 (protein arginine methyltransferase 1)
- SPARC (secreted protein acidic and cysteine rich)
- UBE2C (ubiquitin conjugating enzyme E2 C)
- FSTL1 (follistatin like 1)
- CBFB (core-binding factor subunit beta)
- UAP1 (UDP-N-acetylglucosamine pyrophosphorylase 1)
- MYOF (myoferlin)
- HOPX (HOP homeobox)
- TSPAN3 (tetraspanin 3)
- CASC3 (CASC3 exon junction complex subunit)
- RAC2 (Rac family small GTPase 2)
- OAT (ornithine aminotransferase)
- TNS3 (tensin 3)
- MET (MET proto-oncogene, receptor tyrosine kinase)
- NXN (nucleoredoxin)
- TUBB (tubulin beta class I)
- SFTPB (surfactant protein B)
- MALL (mal, T cell differentiation protein like)
- PTX3 (pentraxin 3)
- AHNAK2 (AHNAK nucleoprotein 2)
- THBS1 (thrombospondin 1)
- PUF60 (poly(U) binding splicing factor 60)
- TOP2A (DNA topoisomerase II alpha)
- ARHGDIB (Rho GDP dissociation inhibitor beta)
- PLAU (plasminogen activator, urokinase)
- CA12 (carbonic anhydrase 12)
- FLNB (filamin B)
- FLRT3 (fibronectin leucine rich transmembrane protein 3)
- SYNCRIP (synaptotagmin binding cytoplasmic RNA interacting protein)
- PLAT (plasminogen activator, tissue type)
- SRI (sorcin)
- AREG (amphiregulin)
- DKK1 (dickkopf Wnt signaling pathway inhibitor 1)
- PRSS23 (serine protease 23)
- TGM2 (transglutaminase 2)
- TIMM8B (translocase of inner mitochondrial membrane 8 homolog B)
- ANXA3 (annexin A3)
- IGFBP4 (insulin like growth factor binding protein 4)
- LAMB3 (laminin subunit beta 3)
- CA2 (carbonic anhydrase 2)
- NFIB (nuclear factor I B)
- NOL3 (nucleolar protein 3)
- TACSTD2 (tumor associated calcium signal transducer 2)
- LOXL2 (lysyl oxidase like 2)
- PSD3 (pleckstrin and Sec7 domain containing 3)
- DPYSL2 (dihydropyrimidinase like 2)
- FGG (fibrinogen gamma chain)
- TAGLN2 (transgelin 2)
- CDA (cytidine deaminase)
- IL1B (interleukin 1 beta)
- IGFBP6 (insulin like growth factor binding protein 6)
- ITGA3 (integrin subunit alpha 3)
- SERPINE1 (serpin family E member 1)
- KRT7 (keratin 7)
- PLK1 (polo like kinase 1)
- RBX1 (ring-box 1)
- LAMC1 (laminin subunit gamma 1)
- PHLDA1 (pleckstrin homology like domain family A member 1)
- PDGFC (platelet derived growth factor C)
- AURKA (aurora kinase A)
- NNT (nicotinamide nucleotide transhydrogenase)
- MYCBP (MYC binding protein)
- LAMB1 (laminin subunit beta 1)
- TM4SF1 (transmembrane 4 L six family member 1)
- NRP1 (neuropilin 1)
- FLNA (filamin A)
- CEACAM6 (CEA cell adhesion molecule 6)
- LBR (lamin B receptor)
- ASPH (aspartate beta-hydroxylase)
- PAICS (phosphoribosylaminoimidazole carboxylase and phosphoribosylaminoimidazolesuccinocarboxamide synthase)
- ENPP2 (ectonucleotide pyrophosphatase/phosphodiesterase 2)
- ENO1 (enolase 1)
- NNMT (nicotinamide N-methyltransferase)
- KIF20A (kinesin family member 20A)
